Gene list: CPC015 MCF7 6H-piroxicam-10.0
Species: Homo sapiens
Database: Enrichr library LINCS L1000 Chem Pert
Set type: genes differentially expressed after treatment with a drug or compound
Resource: https://clue.io/

Up-regulated or higher (2):
AP3S2, CCND2

Down-regulated or lower (3):
- CEP85 (centrosomal protein 85)
- NPAS2 (neuronal PAS domain protein 2)
- PMEPA1 (prostate transmembrane protein, androgen induced 1)
